Organism: Rattus norvegicus
Source: Enrichr library DrugMatrix
Set type: genes differentially expressed in rat or human cells and tissues after a compound
Resource: https://ntp.niehs.nih.gov/drugmatrix/

Up-regulated or higher (284):
Tyrobp, Zfhx4, Lamtor4, Dnajc3, Rpl35a, Ephx2, Cmbl, Itih4, Capn15, Gusb, Pts, RGD1561181, Tmem256, Azgp1, Psmd3, Nap1l4, Id2, Rbbp7, Ugdh, As3mt, LOC302085, Psmd13, Ang, Ywhag, Serping1,
Tsc22d3, Dapk1, Pon2, Srd5a1, Acadm, Chmp5, Pck1, Manf, Lipc, Etfb, Fyttd1, Popdc2, Tob2, Rtcb, Pet100, Plekhb1, Rps8, Fcna, Lage3, Pigr, Eif4g2, Son, Chkb, Ei24, Ctsl,
Rpl21, Crot, Rpl18, Raly, Hbs1l, Rpsa, Puf60, Chka, Pigu, Mgst1, Pmvk, Lamtor1, Immt, Npc2, Zc3h15-ps3, Cyp3a23-3a1, Cept1, Ywhah, LOC120101643, Pc, Fam111a, Gjb1, Tars1, Pon1, Rpl12,
Baat, RGD1565157, Gsta3, Asic3, Abhd2, Rnase4, Vdac2, Inhbe, Rps11, Rida, Ndufs2, Hadhb, Pxmp2, Pnrc1, Gckr, Alb, Bmal1, Wfdc2, Htra1, Ibsp, Rps15, Atp5f1a, Ahcy, Rraga, C1qa,
Ndufaf8, Igfbp2, Tgm2, Mif, Lrp1, Cops9, Nlgn2, Rpl32, Slc19a2, Apoa5, Cdc50a, Sc5d, Gck, Tat, C3, Chst10, Kmt2b, Oas1k, Anpep, Mvd, Serpina3n, Atg101, Ehhadh, Vps51, Clcn1,
Spp2, St3gal6, Ldha, Zfand6, Pttg1ip, Vmp1, Cth, Slc16a1, Vdac3, Rad23b, Ndufb8, Sult2a1, Tubb4b, Rps17, Sigmar1, Gsr, Eif3g, Smad5, Acadvl, Depp1, Selenop, Dio1, Acsl3, Polg2, Cdkn1a,
Mogs, Gk, Ube2l6, Aadat, Cstb, Psma2, Stbd1, Acox2, Bzw1, Tm4sf4, Ran, Mrpl17, Atp5f1c, Hadh, Fetub, Atp5mf, Sar1b, Fmo1, Bach1, Fads1, Ccl6, Hao2, Tsku, Pccb, Sec22b,
Mal2, Icam1, Uqcrh, Asgr2, Rnf8, Prdx1, Ghdc, Mdh2, Rnls, Hypk, Fth1, Pah, Pabir1, Bcas2, Fabp7, Rpl6, Pecr, Tmem14c, Pdlim1, Psmd6, Rcl1, Mag, Gstt3, Gc, Sert1,
Nr1h3, Atp1b1, Rps20, Plbd2, Tnfsf12, Uqcrc2, UGT1A6, Nudt4, Cyp51, Agt, Osgin1, Marchf6, Stt3b, Cyp17a1, Usp18, Ldhal1, Eif5, Serpina3c, Decr1, Dgat2, Glod5, Cyp2j3, Clpx, Lactb2, Fermt2,
Fabp1, Cyp3a18, Eif2s2, Sars1, Hspa5, Serpina7, Yipf1, Sdhb, Gfm1, Mrps5, Pkdcc, Banf1, Rps3a, Tgoln2, Mrps18b, Apoa1, Stmp1, Echdc1, Ppp1r3c, Tmem205, Rps10, Nr0b2, Akap4, Insig2, Kcna2,
Nrep, Abcb11, Psmb4, Nqo1, Adora3, Cyp4f6, Perp, Avpr1a, Os9, Ppcs, Tacr1, Plac8, Cyp1a2, Farsb, Cdo1, Litaf, Gsta2, Akr1c14, Rps6, Atp5mc3, Dcxr, Usp5, Apoa2, Cxcl12, Cpn1,
Nptxr, Ndfip1, Slc39a8, Mrps35, Tmem135, Cib2, Psmb10, Zfp354a, Serpind1

Down-regulated or lower (316):
Polr2c, Atp5mc2, Uxt, Akr7a3, Echs1, Slc38a3, Retsat, Paxx, Cdh17, LOC679725, Ndufb11, Yrdc, Enpp1, Mrfap1, Rarres2, Ndufv2, Hrg, Wbp2, Ccs, Xylb, Ankrd46, Clybl, Ndufb5, Sec11c, Hp,
Slc22a18, Nr1h4, Pmpca, Psmg1, Bmp1, Cdc42, Hspe1, Rnasek, Camk1, Fbh1, Mims1, Wbp1l, Akr1d1, Slc25a10, S100a16, Dnpep, Cyp2f4, Sult1e1, Ppp2r1b, Usp2, Use1, Mpnd, Cmc1, Havcr1, Vtn,
Xpo7, Rack1, Erlin1, Mrps7, Upb1, Sds, Akr1c3, Naxd, Cisd1, Adtrp, Atp5pb, Egfr, Nedd4, C4bpb, Eef2, Atp5po, Cyp2c6, Mocs1, Yipf5, Cyp7a1, Ca5a, Nedd8, Serpina3m, Mtarc1, Btbd2,
Nherf1, Grpel1, Thnsl2, Tmem218, Desi2, Swi5, Copz1, Rbis, Abcc6, Txndc12, Rbks, Cope, Rbm25l1, Srrm2, Mpst, Unc5a, Bcap31, Mpc1, Orm1, Exosc4, Pacc1, Ap2m1, Ip6k1, Mrpl32, Itih3,
SULT1C1, Cp, Slc2a2, Urah, Clec4f, Prph, Lcat, Prkd3, Guk1, Inmt, CES5, Acads, Cyp2e1, Fasn, Serpina10, Hacl1, Npm1, Hnrnpm, Ugp2, Stac3, Msmo1, Tmbim6, Gys2, Pyroxd2, Apoc1,
Nit2, Tbca, Bri3, Churc1, Nipsnap1, Tcp1, Gda, Chrnb3, Ostf1, Manbal, Zfp36l1, Timm8a1, Timm10, Mgat4b, Psma4, Pgrmc1, Mtarc2, Med25, Cfi, Tst, Macrod1, Lsm5, Ltap1, Col18a1, Ces1c,
Acaa2, Arl1, Fbxo9, Dram2, Pdia3, C4bpa, C1h11orf58, Amacr, Ak3, Anp32a, Lamp2, Hexa, Enpep, Rab11a, Pfdn5, Gnmt, Emc10, Washc3, Mbl1, Fah, Ftcd, Ivd, Pemt, Uox, Haao,
Babam1, Bola1, Xirp1, Rbp1, Cbr4, P4hb, Selenow, Txnip, Pnpt1, Tspan12, Ndufs7, Timm23, Rpl23, Cideb, Fbp1, Apoe, Cyp2c22, Gamt, Atp13a1, Tsen34, Acy1, Nsdhl, HSD3B, Bkgd, Slc27a2,
Rdm1, Urod, Ugt2b15, Myd88, Eif2s1, Cyp2a2, Ces1e, Hmgn1, Acaa1b, Vps25, Cyp2c11, Pgam1, Hibadh, Ufsp2, Hsd17b6, Gstm1, Pitpnb, Thoc5, Pfkfb1, Vkorc1, Slc2a5, Gucy1b2, Hsd3b7, Ube2b, Hsd17b2,
Arf5, Nme3, Timm21, Nnt, Stat2, Plg, Mst1, Acp2, Fbxw5, Rps19, Rpl10, Dpys, Hacd2, Fh, Akr1a1, Ethe1, Psme1, Aif1, Ppa1, Selenof, Comt, Fmo5, Txn1, Pnp, Pdia4,
Ca3, Csad, Clu, Lias, Nfib, Cd302, Tmem223, Sparc, C13h1orf115, Rnf181, Mrpl28, Sod1, Tram1, Ctsc, Smpd1, Tcea3, Hprt1, Notch2, Jade1, Snrpel1, Tmem176a, Tprg1l, Hmgcs1, Adh1c, Polr2i,
Copb2, Zeb1, RT1-Da, Acsl1, Stap2, C9, Rpl39, Isyna1, Egln1, Rnf10, Prdx4, Alas2, Psma6, Reep6, Ptgr1, Tsc22d1, Mat1a, Dars1, Ncl-ps1, Sephs2, Eci3, Glyatl2, Gls2, Ndufb10, C1qbp,
Ybx3, Isca2, Mrpl15, Rbm8a, Ddc, Cycs, Atp5f1d, Nme2, Bckdhb, Tmed9, Tollip, Cd63, Fkbp11, Myh9, Sub1, Babam2

Gene list: Famciclovir-1200 mg/kg in Saline-Rat-Liver-0.25d
